Gene set: Angiotensin II Human-0.72 mg/kg in Saline-Rat-Heart-5d
Species: Rattus norvegicus
Database: Enrichr library DrugMatrix
Set type: genes differentially expressed in rat or human cells and tissues after a compound
Resource: https://ntp.niehs.nih.gov/drugmatrix/

Up-regulated or higher (320):
Use1, Pfdn1, Plin3, Emc3, Tsen34, Trappc13, Snw1, Snx33, Pdlim3, Decr1, Rnase4, Efr3a, Eln, Cdipt, Rhot1, Mrps14, Nap1l4, Bhlhe41, Tspan3, Tmod1, Atp5mc3, Serp1, Bzw2, Spp1, Cops2,
Snx3, Higd2a, Bzw1, Mfap5, Mrpl16, Cstb, Arl8b, Sf3b2, Cox10, Cipc, Rab5if, Ube2j2, Tmem14c, Ctbp1, Ppp1ca, Sln, Tmem126a, Cox14, Htra3, Arl6ip5, Schip1, Mrps23, Casq2, Mgat3, Bag2,
Thbs4, Banf1, Cggbp1, Msl1, Tubb4b, Eef1b2, Rbbp6, Uba2, Cox8b, Stard7, Hopx, Ca14, Etfb, Tmem147, Cryab, Bag3, Mrpl32, Perp, Igfbp6, Mrpl15, Babam2, Cops6, Cd53, Rps11, Mrpl28,
Rab29, Tcea3, Auh, Grpel1, Tns1, Trappc1, Txn1, Cpt1b, Pacc1, Bfar, Irx4, Pyroxd2, Atp5f1a, Mrps33, Rpp30, Alkbh3, Fcf1, Ivd, Cops9, C1qb, Timm13, Mcee, Herpud1, Rpl10, Prr14,
Dnpep, Rgs2, C18h18orf32, Adora3, Kmt2c, Phb2, Lgals3, Pnpla2, Ap1s2, Mrpl9, Dlat, Fez2, Gyg1, Cox18, Stat3, Lsm14a, Ndufb11, Hrg, Gpnmb, Glul, Cycs, Mrpl3, Pgk1, Mrps35, Esd,
Ppp1cb, Clu, Klc1, Pcmtd2, Rpl39, Rcn3, Vdac2, Cd63, Ube2l3, Rpp14, Pole4, C10h17orf58, Wdr83os, Cisd1, Serf2, Cib1, Timm10, Ctsf, Mrpl10, Ptpn11, Phpt1, Dctn5, Npm1, Sh3bgr, Snrnp27,
Bpnt1, Tagln, Ptp4a3, Htra1, Smim14, Cnn1, C1qc, Mrpl30, Hmgn1, Anxa5, Inhbe, Pabir1, Laptm4b, Psma4, Lsm5, Tceal8, Sorbs2, Marchf6, RT1-Da, Rere, Cnot10, Pitpnb, Sulf2, Smim7, Serbp1,
Lrp1, Rps20, Emc10, Usp5, Pecr, Tfam, Anxa1, Ubl3, Ngdn, Cops4, Ankmy2, Plpbp, Sfr1, Sike1, Pdp1, Rps19, Cd74, Clybl, Plbd2, Ywhah, Retsat, Ssr2, Rarres2, Kgd4, Mrps12,
Rtl8a, LOC100125365, S100a1, Sirt5, Ldb3, Gpx8, Csrp3, Psma1, Dlc1, Mtch2, Mrpl41, Psmd13, Zfp330, Tmem256, Acta1, Ddx50, Mrps7, Mpc1, Abcb6, S100a4, Postn, Zfp36l1, Ccl6, Dnajb9, Ptgis,
Cdk11bl1, Sdcbp, Cul3, Mesd, Zfand6, Tpm2, Emc2, Jup, Maf1, Cxxc5, Cavin3, Rhoc, Pxmp2, Rexo2, Tmem134, Bgn, Ybx3, Mrpl53, Spink8, Cnppd1, Commd8, Hsbp1, Klhl41, Pmp22, Nr0b2,
Fgl2, Tceal9, Hcfc1r1, Vps51, Sec11a, Psmb7, Mrpl21, Atp1b1, Rpsa, Atp6v1c1, Ubxn6, Vdac3, Glod5, Mgp, LOC100910558, Mfge8, Gpcpd1, Akr1a1, Myh11, Inpp5a, Fitm1, Chmp5, Gbe1, Fuom, Lamtor2,
Rpl23, Wtap, Mtx2, Tigar, Fhl1, Sdhb, Selenow, Mrpl43, Hmgn3, Popdc2, Ppp2ca, Nfib, Sorbs1, Gja1, Sparcl1, Casq1, Atp5f1c, Fundc1, Tomm22, Mlip, Cox6a2, Uqcc2, Serping1, Hprt1, Lyz2,
Ddc, Anp32e, Arf4, Tacr1, Ola1, Ciao2b, Micos10, Atp5f1d, Ttc1, Acadl, Atp6v0b, Bri3, Rhoa, Tyrobp, Pkig, Penk, Pccb, Prodh1, S100a16, Cidea

Down-regulated or lower (279):
Aadat, Abi1, Abra, Acad8, Acads, Acox1, Actn2, Adamts1, Adprhl1, Agrn, Akt1, Alas1, Ap2m1, Apln, Apoo, Araf, Arhgap21, Arid2, Armc10, Asic3, Atf3, Atp5mc1, Atp5mc2, Atp5mf, Atp5pb,
Atp5po, Bckdhb, Bmal1, Btg2, C20h6orf136, Card19, Cav1, Cavin1, Ccdc141, Ccng1, Cd1d1, Cd36, Cdc42, Cfl1, Chpt1, Chst10, Ckm, Clic2, Clpx, Coa5, Col4a1, Col4a5, Col6a1, Copz1, Coq3,
Coq7, Cox5a, Cox7b, Crat, Csde1, Cybc1, Dab2ip, Dcn, Dennd2b, Depp1, Doc2g, Dot1l, Dpp4, Dram2, Dsp, Dusp8, Dyrk2, Eci3, Eef2, Ehd2, Enc1, Enpep, Esam, Etf1, Etnk1,
Faap24, Fabp4, Fahd2a, Fbxw5, Fech, Fh, Fhl2, Folr1, Fos, Fth1, Furin, Fxyd2, G0s2, Gclc, Gclm, Gpx3, Gsta2, Gstp1, Guk1, Hadhb, Hao2, Hnrnpm, Hspa8, Hspb6, Hspb8,
Hspe1, Ibsp, Idh3g, Ifngr1, Ifrd1, Igfbp3, Igfbp5, Irf2bpl, Jade1, Jtb, Kdelr2, Kiaa1191, Kmt2b, Lamb1, Lamp1, Lamtor1, Ldha, Ldhb, Lix1l, Lmcd1, Lmod2, LOC685548, Lrpprc, Ltbp4, Macrod1,
Mdh2, Mef2a, Miga2, Mims1, Mlycd, Mmp14, Mmp15, Mpst, Mrfap1, Mrpl17, Mrpl42, Mrps5, Mtarc2, Mtus1, Mxd4, Mybpc3, Myh9, Myl3, Naxe, Ndufa3, Ndufaf8, Ndufb10, Ndufb5, Ndufb7, Ndufb8,
Ndufs2, Ndufs7, Ndufv2, Nedd4, Nedd8, Nid2, Nipsnap1, Nme2, Nop58, Notch1, Nrep, Obscn, Osbpl9, Palm2akap2, Pcbp1, Pck1, Pcsk6, Pde4dip, Pdk2, Pdk4, Pdlim1, Pfkm, Pgam1, Pgap6, Phlda1,
Phospho1, Pklr, Pkp2, Plaat3, Plcg1, Plec, Plpp3, Pnrc1, Ppfibp1, Ppif, Ppp1cc, Ppp1r14c, Ppp1r18, Ppp1r3c, Ppp2r1b, Ppp3ca, Prdx1, Prdx2, Prph, Psmb3, Psmc1, Psmd11, Psme1, Pts, Qki,
Rack1, Raly, Ramp2, Rangrf, Rcan2, Rd3l, Retreg1, RGD1561181, RGD1564906, Rheb, Rpl29, Rpl32, Rpl6, Rps10, Rps17, Rps3a, Rps6, Rrad, Rxrg, Samm50, Scn1b, Sert1, Sgcb, Sgta, Shank3,
Shmt2, Slain2, Slc25a3, Slc25a4, Slc35f5, Slc38a2, Slc3a1, Slc4a3, Smad5, Smpd1, Smtn, Snapin, Snrpel1, Sod1, Sod2, Sparc, Sptbn1, Stmn1, Stx4, Sub1, Swi5, Tcf4, Tcp11l2, Tfrc, Thada,
Timp4, Tle5, Tmcc2, Tmem222, Tmem82, Tnfrsf12a, Tnfsf12, Tnni3, Tob2, Tpm1, Tpm4, Tpt1, Trak1, Trim63, Tsc22d1, Tuba1b, Txnip, Ube2r2, Ubqln4, Ucp2, Uqcrc2, Uqcrh, Vegfa, Vegfb, Vim,
Wdr13, Wsb2, Xirp1, Ybx1
